CIDEC_KO_GDS3776_552_mouse_Brown and white adipose tissues
Mus musculus (genes given as human orthologs), Harmonizome dataset GEO Signatures of Differentially Expressed Genes for Gene Perturbations

Study: GDS3776
Link: http://www.ncbi.nlm.nih.gov/geo/query/acc.cgi?acc=GDS3776
Set type: gene perturbation
Association: gene-gene associations by differential expression of gene A following perturbation of gene B
Measurement: gene expression by microarray

Increased expression (240):
CDH6, SLC5A1, SLC60A2, ELOVL3, RASIP1, SLC15A1, OTOF, MKRN3, PAICS, APBA2, CARM1, PPP3CB, TRABD, CLDN8, OR13J1, LY6G6C, GEMIN2, NUP37, MYL10, GON4L, HAS1, GDPD2, SLC9B1, LIPF, B4GALNT1,
AKR1A1, FRZB, GLDC, ATP8A1, MTDH, AREG, IGDCC4, CCL22, ELL, BCDIN3D, PLCL2, CD3E, AHRR, CNOT7, GAPDHS, ASB14, NKX2-2, CHCHD10, PROZ, RPS15, BUD13, OLR1, CRTC3, PROSER2, CAMTA2,
NARS1, TEX15, CHRM3, SMIM19, PDK4, PCDHB7, STMN4, ASB5, SEMA3C, SEMA5A, HAO2, MTPN, UBXN8, TP63, RAVER1, MIXL1, STX19, CD3G, TMEM109, NLRP3, POLR2D, FIBIN, PHACTR2, SHCBP1, F12,
HCN1, SCN3A, TAS1R3, ADTRP, CDCP1, GALC, TYRO3, RNF17, CNMD, DEPDC7, PDPK1, RAG2, ATF7IP, SIAH2, HOXB2, TTR, CNNM1, CSN2, DXO, TDP2, H2BC17, IFT70B, SYT9, NR6A1, AHCY,
GZMM, ELANE, RPL12, IL1RN, PPARA, SLC6A14, EPHA3, AMH, RHOQ, A2M, CDC27, D2HGDH, LAT, MEPE, MNS1, LTB4R2, ANK3, SDS, CD300C, ZMYM4, RNF114, TULP1, PREP, TOR1AIP2, GHR,
HTR3B, ADARB2, ARFIP2, ATF5, DLGAP5, ALOX15B, HOXD11, AKR1B1, CCR7, TBR1, SIAH1, NAPG, TANK, AP3B1, SYNPR, RBFOX1, CES4A, CA1, ARR3, MAP3K5, ZC3H14, ASB10, SERPINA5, PRP4K, MYNN,
PRELID1, HIVEP2, CIDEA, YTHDF1, TBX4, CACNG1, TPD52L3, CELF2, ERCC6L, C5, FAM50A, PON1, ATXN1, ZFP42, NAP1L5, KRI1, PNLIPRP1, SYN2, DUSP15, DPYSL2, CACNA1S, KIAA1191, SPATS2, TLR9, ZXDC,
WDR81, HEBP1, NOCT, MORC1, SFT2D2, CRYGB, RPL7A, TRRAP, YPEL5, SRRM4, RNF207, GSC, RGS1, RAB24, PPT2, USP13, APOC4, ATG4B, RPAP2, TTC36, SLITRK1, NUP98, MAP3K14, RBPMS, PPFIBP2,
NOL12, OBP2B, POLR2H, CRYGD, FERD3L, NANOG, MTHFD1, MGAT4C, ADH4, PPP2R2B, RGS20, CHTF18, CPNE1, TNFSF10, BAZ2B, SNX22, OPN4, CNTNAP1, HSP90AA1, ELAVL1, WARS1, AICDA, TNF, ITPKA, ANKRA2,
NAA15, MCFD2, BZW1, LACTB2, CXADR, CTLA4, CHST11, SNX3, SARAF, LFNG, MICAL2, PIGB, GLI3, ATF4, ATXN7L1

Decreased expression (238):
ABCC8, ABCG1, ABLIM1, ACHE, ACP2, ADAM18, ADGRA2, ADGRA3, ADH5, AGXT, AKR1C4, ANG, ANKRD26, ANKZF1, ANO1, ANXA7, AP3D1, ASS1, ATF3, ATP5MF-PTCD1, AURKB, B3GNT9, BATF3, BCL9L, BHLHE23,
C2, CACNA1C, CACNG3, CAPS2, CAPZA1, CARMIL1, CCL13, CCNB2, CD2, CD276, CDH15, CDH9, CDKN2B, CFP, CHI3L1, CLIC4, COL14A1, CPA2, CPZ, CRIPTO, CROCC, CYB5A, DBNDD1, DGCR8, DLX2,
DNAH5, DPYS, DYNLT5, E2F3, EEF1E1, EFEMP1, EGLN1, EIF2D, ELMO2, EML3, EML6, EMP1, EPB41L5, EPCAM, ESR1, FGF2, FNDC3A, FOXO1, FTL, FXYD6, GAB2, GAB3, GATA5, GDAP1L1, GGCX,
GINS4, GJC1, GLIPR2, GPRC5B, GRHL1, GTF2F1, GTPBP6, H3C1, HAL, HCLS1, HELLS, HLA-E, HOXB5, HOXB6, HS3ST3B1, HSPB7, HTRA2, IL12B, IL17RD, IL1R1, ILDR1, INPP5E, ITPK1, ITPRID2, KAT2B,
KCNJ15, KIF12, LEFTY1, LGALS12, LHX8, LOC81691, LRRC1, MAP2K3, MAP2K6, MBD4, MCF2, MCUB, MEST, MGAT1, MMP12, MOB2, MOV10, MS4A2, MTG2, MTMR9, MYC, MYLIP, MYOF, MYPOP, NAP1L3,
NCF1, NDP, NEDD1, NGDN, NKX2-6, NOVA1, NSA2, NTN4, NUDT16, NUP43, OPTC, OSR1, OXTR, P2RY6, PCDHA11, PDK3, PIP4K2B, PLA2G2C, PLA2G7, POU1F1, PPP1R18, PRKG1, PROC, PRR14, PRTN3,
PSMD11, PSPC1, PSTPIP1, PTGFRN, PTGS1, PTK6, PTPN14, RAB22A, RAD9B, RASA1, RASAL3, RASSF7, RBM4, RBM6, RCE1, RHBDD1, RIMOC1, RLF, RNASE2, RNF181, RPGR, RSPH1, RTL6, RUSC1, SCEL,
SCIN, SCN9A, SEL1L3, SEPTIN10, SFRP5, SGCB, SH2B3, SLC12A3, SLC15A3, SLC41A2, SLC44A4, SLC5A5, SMARCC1, SNRPB, SPINK1, SPP1, SSPN, SSTR4, STAC, STRA6, SUGP2, SULT1E1, SYCP1, SYNPO2, SYTL2,
TAF1C, TAOK1, TEAD2, TESC, TFAP2A, TFAP4, THBS1, TIMP4, TLL1, TMEM116, TMEM62, TMEM80, TMEM9, TMEM9B, TNFSF13B, TOR3A, TOX4, TRIM6-TRIM34, TSPAN14, TSPYL4, UBE2L6, UBE2R2, UBR5, USP47, VIRMA,
VNN1, VSTM2B, WDR48, WWOX, YIPF3, ZBTB37, ZNF146, ZNF148, ZNF287, ZNF566, ZNF689, ZP2, ZWILCH
